Organism: Homo sapiens
Source: Harmonizome dataset Tahoe Therapeutics Tahoe 100M Perturbation Atlas
Set type: drug perturbation
Association: gene-drug perturbation associations by differential expression of gene following drug perturbation
Measurement: gene expression by RNA-seq

Increased expression (100):
- NDRG1 (N-myc downstream regulated 1)
- HSP90B1 (heat shock protein 90 beta family member 1)
- GBE1 (1,4-alpha-glucan branching enzyme 1)
- TRIO (trio Rho guanine nucleotide exchange factor)
- SFTPA2 (surfactant protein A2)
- HSP90AA1 (heat shock protein 90 alpha family class A member 1)
- HMGA2 (high mobility group AT-hook 2)
- ASPH (aspartate beta-hydroxylase)
- STC2 (stanniocalcin 2)
- KCNMA1 (potassium calcium-activated channel subfamily M alpha 1)
- ZSWIM6 (zinc finger SWIM-type containing 6)
- ENO1 (enolase 1)
- B2M (beta-2-microglobulin)
- NRG1 (neuregulin 1)
- PLIN2 (perilipin 2)
- MRPS6 (mitochondrial ribosomal protein S6)
- MYOF (myoferlin)
- GRB10 (growth factor receptor bound protein 10)
- LIMCH1 (LIM and calponin homology domains 1)
- EFNA5 (ephrin A5)
- SLC5A3 (solute carrier family 5 member 3)
- PLOD2 (procollagen-lysine,2-oxoglutarate 5-dioxygenase 2)
- FTL (ferritin light chain)
- MCL1 (MCL1 apoptosis regulator, BCL2 family member)
- ERRFI1 (ERBB receptor feedback inhibitor 1)
- HSP90AB1 (heat shock protein 90 alpha family class B member 1)
- MT2A (metallothionein 2A)
- FAM13A (family with sequence similarity 13 member A)
- RPS12 (ribosomal protein S12)
- FLNB (filamin B)
- HIVEP2 (HIVEP zinc finger 2)
- VIM (vimentin)
- CALR (calreticulin)
- SEMA4A (semaphorin 4A)
- ABL2 (ABL proto-oncogene 2, non-receptor tyrosine kinase)
- NPM1 (nucleophosmin 1)
- APLP2 (amyloid beta precursor like protein 2)
- RAI14 (retinoic acid induced 14)
- HERC4 (HECT and RLD domain containing E3 ubiquitin protein ligase 4)
- CRIM1 (cysteine rich transmembrane BMP regulator 1)
- CTBP2 (C-terminal binding protein 2)
- TMSB10 (thymosin beta 10)
- AKAP12 (A-kinase anchoring protein 12)
- INTS6 (integrator complex subunit 6)
- RPL37A (ribosomal protein L37a)
- FAT1 (FAT atypical cadherin 1)
- HSPA5 (heat shock protein family A (Hsp70) member 5)
- S100A10 (S100 calcium binding protein A10)
- P4HA1 (prolyl 4-hydroxylase subunit alpha 1)
- SERPINE2 (serpin family E member 2)
- PDLIM5 (PDZ and LIM domain 5)
- MACF1 (microtubule actin crosslinking factor 1)
- IFI6 (interferon alpha inducible protein 6)
- CXCL8 (C-X-C motif chemokine ligand 8)
- AEBP2 (AE binding protein 2)
- NFATC2 (nuclear factor of activated T cells 2)
- MGAT5 (alpha-1,6-mannosylglycoprotein 6-beta-N-acetylglucosaminyltransferase)
- LRRFIP1 (LRR binding FLII interacting protein 1)
- DST (dystonin)
- SOD2 (superoxide dismutase 2)
- PDIA6 (protein disulfide isomerase family A member 6)
- RACK1 (receptor for activated C kinase 1)
- SRRM2 (serine/arginine repetitive matrix 2)
- BNIP3L (BCL2 interacting protein 3 like)
- RND3 (Rho family GTPase 3)
- AGPAT4 (1-acylglycerol-3-phosphate O-acyltransferase 4)
- LYST (lysosomal trafficking regulator)
- PDIA3 (protein disulfide isomerase family A member 3)
- DUSP6 (dual specificity phosphatase 6)
- ATP1B1 (ATPase Na+/K+ transporting subunit beta 1)
- PHLDA1 (pleckstrin homology like domain family A member 1)
- PAG1 (phosphoprotein membrane anchor with glycosphingolipid microdomains 1)
- IGFBP5 (insulin like growth factor binding protein 5)
- RPS27 (ribosomal protein S27)
- LMNA (lamin A/C)
- IFI27 (interferon alpha inducible protein 27)
- FOSB (FosB proto-oncogene, AP-1 transcription factor subunit)
- OXR1 (oxidation resistance 1)
- TPM3 (tropomyosin 3)
- SLC2A3 (solute carrier family 2 member 3)
- EZR (ezrin)
- RPL35A (ribosomal protein L35a)
- ATP2B1 (ATPase plasma membrane Ca2+ transporting 1)
- ENO2 (enolase 2)
- AGAP1 (ArfGAP with GTPase domain, ankyrin repeat and PH domain 1)
- HNRNPA1 (heterogeneous nuclear ribonucleoprotein A1)
- RPS8 (ribosomal protein S8)
- LOXL2 (lysyl oxidase like 2)
- PKM (pyruvate kinase M1/2)
- ESYT2 (extended synaptotagmin 2)
- CAMK1D (calcium/calmodulin dependent protein kinase ID)
- BNIP3 (BCL2 interacting protein 3)
- DSTN (destrin, actin depolymerizing factor)
- RFX2 (regulatory factor X2)
- CADM1 (cell adhesion molecule 1)
- RPL31 (ribosomal protein L31)
- RPL26 (ribosomal protein L26)
- AKAP13 (A-kinase anchoring protein 13)
- CAPZA2 (capping actin protein of muscle Z-line subunit alpha 2)
- ARIH1 (ariadne RBR E3 ubiquitin protein ligase 1)

Decreased expression (100):
- GAPDH (glyceraldehyde-3-phosphate dehydrogenase)
- PTGS2 (prostaglandin-endoperoxide synthase 2)
- CYP1B1 (cytochrome P450 family 1 subfamily B member 1)
- HIF1A (hypoxia inducible factor 1 subunit alpha)
- OSMR (oncostatin M receptor)
- TMEM156 (transmembrane protein 156)
- B4GALT5 (beta-1,4-galactosyltransferase 5)
- FN1 (fibronectin 1)
- SOS1 (SOS Ras/Rac guanine nucleotide exchange factor 1)
- ETNK1 (ethanolamine kinase 1)
- NRP1 (neuropilin 1)
- PELO (pelota mRNA surveillance and ribosome rescue factor)
- GPCPD1 (glycerophosphocholine phosphodiesterase 1)
- SMOX (spermine oxidase)
- NAMPT (nicotinamide phosphoribosyltransferase)
- ABCA1 (ATP binding cassette subfamily A member 1)
- LCORL (ligand dependent nuclear receptor corepressor like)
- SMURF2 (SMAD specific E3 ubiquitin protein ligase 2)
- GLIS3 (GLIS family zinc finger 3)
- CENPF (centromere protein F)
- UBE2K (ubiquitin conjugating enzyme E2 K)
- EPS8 (EGFR pathway substrate 8, signaling adaptor)
- RBM39 (RNA binding motif protein 39)
- UBR5 (ubiquitin protein ligase E3 component n-recognin 5)
- FOXP1 (forkhead box P1)
- HS2ST1 (heparan sulfate 2-O-sulfotransferase 1)
- ETV1 (ETS variant transcription factor 1)
- ETV6 (ETS variant transcription factor 6)
- CAB39 (calcium binding protein 39)
- FNBP1 (formin binding protein 1)
- COPA (coat protein complex I subunit alpha)
- PTBP3 (polypyrimidine tract binding protein 3)
- KLHL5 (kelch like family member 5)
- SYT1 (synaptotagmin 1)
- CTNND1 (catenin delta 1)
- VCL (vinculin)
- ADD3 (adducin 3)
- NTN4 (netrin 4)
- DHX15 (DEAH-box helicase 15)
- BRAF (B-Raf proto-oncogene, serine/threonine kinase)
- FAM20C (FAM20C golgi associated secretory pathway kinase)
- NEK7 (NIMA related kinase 7)
- SPRED2 (sprouty related EVH1 domain containing 2)
- CPEB4 (cytoplasmic polyadenylation element binding protein 4)
- RAD21 (RAD21 cohesin complex component)
- PNISR (PNN interacting serine and arginine rich protein)
- SQSTM1 (sequestosome 1)
- ITGA1 (integrin subunit alpha 1)
- KSR1 (kinase suppressor of ras 1)
- FAF2 (Fas associated factor family member 2)
- OGA (O-GlcNAcase)
- FMN1 (formin 1)
- ASPM (assembly factor for spindle microtubules)
- WDR45B (WD repeat domain 45B)
- SPRED1 (sprouty related EVH1 domain containing 1)
- PTPRE (protein tyrosine phosphatase receptor type E)
- RBM25 (RNA binding motif protein 25)
- MAP3K5 (mitogen-activated protein kinase kinase kinase 5)
- RAB31 (RAB31, member RAS oncogene family)
- TGFBR2 (transforming growth factor beta receptor 2)
- MIS18BP1 (MIS18 binding protein 1)
- RUNX2 (RUNX family transcription factor 2)
- TM9SF3 (transmembrane 9 superfamily member 3)
- TAF1D (TATA-box binding protein associated factor, RNA polymerase I subunit D)
- ARL6IP1 (ARL6 interacting reticulophagy regulator 1)
- RRBP1 (ribosome binding protein 1)
- ACBD3 (acyl-CoA binding domain containing 3)
- POU2F1 (POU class 2 homeobox 1)
- PHF12 (PHD finger protein 12)
- STRN3 (striatin 3)
- PLEKHB2 (pleckstrin homology domain containing B2)
- SCLT1 (sodium channel and clathrin linker 1)
- PCNX1 (pecanex 1)
- USP3 (ubiquitin specific peptidase 3)
- PRPF3 (pre-mRNA processing factor 3)
- DUSP5 (dual specificity phosphatase 5)
- TRPC4AP (transient receptor potential cation channel subfamily C member 4 associated protein)
- CCNJL (cyclin J like)
- SSH1 (slingshot protein phosphatase 1)
- GCC2 (GRIP and coiled-coil domain containing 2)
- TFPI (tissue factor pathway inhibitor)
- RNF145 (ring finger protein 145)
- MBD5 (methyl-CpG binding domain protein 5)
- CENPE (centromere protein E)
- RHEB (Ras homolog, mTORC1 binding)
- THBS1 (thrombospondin 1)
- MON2 (MON2 regulator of endosome-to-Golgi trafficking)
- SEC31A (SEC31 homolog A, COPII component)
- EML4 (EMAP like 4)
- RNF24 (ring finger protein 24)
- NRIP1 (nuclear receptor interacting protein 1)
- ITGB5 (integrin subunit beta 5)
- PSME4 (proteasome activator subunit 4)
- RTN4 (reticulon 4)
- UBE2E3 (ubiquitin conjugating enzyme E2 E3)
- HOMER2 (homer scaffold protein 2)
- GAS2L3 (growth arrest specific 2 like 3)
- MAP3K2 (mitogen-activated protein kinase kinase kinase 2)
- SLC25A36 (solute carrier family 25 member 36)
- GOLGA3 (golgin A3)

Set: Erdafitinib _SW 900
Erdafitinib perturbation in SW 900 cell line (Tahoe Therapeutics)
